Gene list: BRD-K82825326
Species: Homo sapiens
Database: Harmonizome dataset LINCS L1000 CMAP Chemical Perturbation Consensus Signatures
Set type: small molecule perturbation
Association: gene-small molecule associations by differential expression of gene following small molecule perturbation
Measurement: gene expression by L1000 assay

Increased expression (35):
- SRC (SRC proto-oncogene, non-receptor tyrosine kinase)
- CYP3A5 (cytochrome P450 family 3 subfamily A member 5)
- GPR35 (G protein-coupled receptor 35)
- RNF25 (ring finger protein 25)
- FCHO1 (FCH and mu domain containing endocytic adaptor 1)
- VPS72 (vacuolar protein sorting 72 homolog)
- HGD (homogentisate 1,2-dioxygenase)
- SUGP1 (SURP and G-patch domain containing 1)
- PSD4 (pleckstrin and Sec7 domain containing 4)
- ADCY8 (adenylate cyclase 8)
- ADA (adenosine deaminase)
- SEMA4G (semaphorin 4G)
- PSMD1 (proteasome 26S subunit, non-ATPase 1)
- PSMF1 (proteasome inhibitor subunit 1)
- AKAP1 (A-kinase anchoring protein 1)
- EEF1A2 (eukaryotic translation elongation factor 1 alpha 2)
- CPSF1 (cleavage and polyadenylation specific factor 1)
- GTF2H4 (general transcription factor IIH subunit 4)
- CD14 (CD14 molecule)
- ANKLE2 (ankyrin repeat and LEM domain containing 2)
- ZNF232 (zinc finger protein 232)
- RPP38 (ribonuclease P/MRP subunit p38)
- ARHGEF10L (Rho guanine nucleotide exchange factor 10 like)
- VNN1 (vanin 1)
- CHPF2 (chondroitin polymerizing factor 2)
- ITGB8 (integrin subunit beta 8)
- FASTKD4 (FASTK mitochondrial RNA regulator 4)
- ZC3H13 (zinc finger CCCH-type containing 13)
- OSBPL11 (oxysterol binding protein like 11)
- FANCA (FA complementation group A)
- CTSZ (cathepsin Z)
- RUFY1 (RUN and FYVE domain containing 1)
- LILRB2 (leukocyte immunoglobulin like receptor B2)
- PLEKHA6 (pleckstrin homology domain containing A6)
- STK25 (serine/threonine kinase 25)

Decreased expression (29):
WDTC1 EDNRB SPATS2 PARM1 BLVRA RPL23AP32 PPP1R12B NPAP1 TBC1D19 MSRA LBH SOCS6 KRTAP5-8 GPC4 GALR3 CLDN16 CRISP3 SLC22A6 CHRDL1 AQP2 HFE EGLN1 RGS6 SLC30A3 TPT1
RNGTT NUDT7 NTNG1 PGLYRP1
